AB-15-XR48_10uM
Homo sapiens, Harmonizome dataset NIBR DRUG-seq U2OS MoA Box Gene Expression Profiles

Dose=10uM, N-(2-(2-iodo-5-methoxy-1H-indol-3-yl)ethyl)acetamide, MTNR1B agonist;MTNR1A agonist targeting MTNR1A, MTNR1B (Novartis, 115348)

Link: https://pubchem.ncbi.nlm.nih.gov/compound/115348
Set type: drug perturbation
Association: gene-drug perturbation associations by differential expression of gene following drug perturbation
Measurement: gene expression by RNA-seq

Increased expression (12):
RPLP1 RPL7A RPS27 CDC20 RPL18A COX8A C19orf33 HSPB1 BLVRB TUBB4B RPS19 MYL6

Decreased expression (1):
ZNF251
